Organism: Homo sapiens
Source: Enrichr library Drug Perturbations from GEO
Set type: genes differentially expressed after treatment with a drug or compound
Resource: http://www.ncbi.nlm.nih.gov/geo/

Up-regulated or higher (361):
PSMA5, LOC100287628, CHST2, TIMMDC1, UQCRFS1, SWI5, NUDC, NDUFS6, IARS1, BOLA3, EEF1B2, PSMB5, WARS1, AHCY, HSPA5, CIAO2B, TRMT112, SELENOW, STOM, EMP3, PUS7, DHX15, CACYBP, MIR4435-2HG, PSME1,
MRPS17, TCEAL9, HSPA1A, MYCBP, HSBP1, GDI2, UBE2N, ORC3, SKA2, DBI, C12orf57, PHB1, ECHDC1, CCT3, CDK7, ATIC, ARMC10, RELN, PSMD12, CBFB, SSR2, UQCRQ, HSPA8, LSM3, ST13,
MRPS30, PFDN2, MPP1, EIF2B3, HAT1, TXNL1, IARS2, C11ORF48, PRMT1, CWC15, UBL5, GABARAPL2, MDH1, CMC2, PSMC3, SPCS1, MRPS6, ADI1, TUBA4A, ROMO1, PSMA1, HDDC2, MTPN, TTC1, GLO1,
RHAG, MAPK6, HBE1, HSPH1, HK1, COX6B1, LAPTM4B, GLRX2, SNRPD2, YWHAB, GPI, EIF3CL, CKS1B, ATP6V1B2, EEF1E1, PTRH2, POLR3K, HMGN3, RAB11A, NCAPG2, GATD3, MSH2, SSR3, SSR4, TTC27,
LASP1, DAP3, DNAJA1, CREG1, POP5, ATP5PD, RPL30, NOPCHAP1, ICAM3, CRELD2, SRI, PSMC1, KLHDC8B, SLC25A3, RPS12, BLOC1S2, FADS1, BST2, RAB5IF, SS18L2, LSM7, NCOA4, SCG3, PSMD14, RPL11,
MMUT, CSTB, CUTA, VCL, COX5B, MT1HL1, KRT10-AS1, UBE2K, EAPP, MRPS24, NDUFV2, HINT1, DHCR24, PAIP2, EIF6, CTSL, ELOB, TUBB, RPL39, MYL4, PPT1, ARPC3, FDFT1, DCTPP1, RARS1,
PSMD2, CSNK2B, CDK1, DAD1, FAU, ADH5, BCAS2, VDAC2, AURKA, ZMPSTE24, VAMP7, RAB10, TMEM126A, MCM3, RPS27A, B2M, CSE1L, SUB1, PAICS, MRPS35, KGD4, ARL6IP1, HSPB1, ZFPM2, GPX4,
PSMB4, STRA13, DDX1, APOBEC3C, ATP6V1E1, IDI1, XAGE1B, HSP90AA1, PSMA4, LGALS1, RAB13, ACOT13, HADHB, LINC01029, UQCRC1, ZRANB2, RTRAF, UBE2T, SRM, PSMA7, MSMO1, PRDX6, EIF3H, MPC2, CDC45,
SRGN, GHITM, SEC24B, MRPS33, SDCBP, RPL19, MLH1, MKNK2, MRPS23, PSME2, NUDT9, BABAM1, PRR13, JPT2, PSMA6, UBE2E1, TUBA1B, TAF9, SERPINH1, ACLY, MYC, PGAM1, NDUFA13, TOMM70, ITGB3BP,
PSMD4, PCNP, DLK1, TAF7, BTK, PSMB6, FH, CAP1, HBZ, GTF3C6, YWHAZ, CANX, LAPTM4A, GSTO1, MAD2L1BP, KRT18, PSMB1, COPS2, PNP, TMEM50A, AP2S1, FIS1, HSPD1, CT45A1, RHOA,
CCT2, ARL4A, MRPL18, NDUFA8, STIP1, ANXA1, ZW10, RHOG, PRAME, LTA4H, BIRC2, APIP, RPL21, PSMD8, TRIP13, SPCS2P4, SNHG16, LAMTOR5, UFD1, HMMR, TFRC, NSMCE1, SNX3, PFDN5, BLMH,
MTCH1, POLR2G, SELENOT, CYFIP1, ATP5MF, NUP155, IFITM1, ECI2, TALDO1, VMA22, SDF2L1, NDUFB5, COX6A1, HBBP1, FGF13, MTHFD1, SEM1, CORO1C, PPA1, RPL10, TMA7, DYNC1I2, GRHPR, CHEK2, ERH,
SOD1, STYXL1, SNRPD3, SMIM15, HLTF, MRPL47, MLLT11, MEF2C, NDUFAB1, SLIRP, TIMP1, TOMM5, PSMD13, C2orf69, TPRKB, RHOC, COPS3, RPSA, CLIC1, MIX23, SNHG6, GTSF1, GAGE3, RPL8, MRPS7,
HSD17B10, C19orf53, EPRS1, CFL1, KHDRBS1, SLC38A2, GRPEL1, ICAM2, RAP1B, UAP1, ADSL, HSP90AB1, COP1, NDUFA12, TMEM258, AIFM1, ZNF280A, VAMP8, RPL13AP6, RPL18AP3, TMEM230, TRAPPC4, FAM162A, RPLP0P6, CBX1,
SEC61G, RAC2, PRDX1, SF3B6, NDUFA9, CCND3, OXA1L, RUVBL2, NDUFS2, COX7A2L, PSMC6

Down-regulated or lower (239):
ACTB, ACTL6A, ANP32B, ARL5A, ATF4, ATP5F1E, ATP5IF1, ATP5MC2, ATP5MC3, ATP5ME, BAG6, BMI1, C1QBP, CARD8-AS1, CCT6A, CDC20, CDKN2C, CDR2, CENPA, CENPK, CHCHD1, CHCHD2, CMC1, CMSS1, COX7C,
COX8A, CPSF7, CTCFL, DANCR, DARS1, DCAF6, DDX21, DDX39A, DDX39B, DDX47, DGCR6, DHRS2, DIRAS3, DPM1, DYNLL1, EEF1A1, EEF2, EIF1AX, EIF1B, EIF2A, EIF3E, EMG1, ENOPH1, EXOSC9, FAM216A,
FEN1, FKBP2, FTH1P5, FTL, GAGE12C, GAGE2D, GAGE5, GAGE8, H1-2, H2AC19, H2AC6, H2AZ1, H2BC10, H2BC12, H2BC12L, H2BC21, H2BC5, H2BC6, H2BC7, H2BC9, H3C10, H3P6, H4C3, HBA1, HBD,
HBG2, HDAC1, HMGB1, HMGB2, HMGB3, HMGN1, HMGN2, HNRNPA1, HNRNPA1P10, HNRNPDL, HNRNPK, HNRNPL, ILF2, ISOC1, JAGN1, JTB, KCNH2, KIF20A, KPNB1, KRT10, LARP1, LBR, LINC01003, LMO2, LOC100506761,
LOC728825, LSM2, MAGEA6, MAGOH, MDH2, METTL5, MIR1244-3, MORF4L1, MRFAP1, MRPL3, MRPL54, MRPS18B, MRPS21, MRPS27, MT-CO1, MT-CO2, MT-CO3, MT-ND2, MT-ND3, MT-ND4, MTFR1L, MYL12B, NACA, NAF1, NDC80,
NDUFB9, NDUFC1, NELFCD, NET1, NIP7, NIPSNAP2, NOP10, NOP56, NOP58, NPIPB5, ODC1, PAXIP1, PCBP1, PCLAF, PDCL3P4, PI4KAP2, PIM1, POMP, PPIA, PPIB, PPIL1, PRDX4, PRR11, PSMB3, PSMG1,
PTBP1, PTGES3, PTMA, PTMAP5, PTTG1, RACGAP1, RAD23A, RAN, RPIA, RPL14, RPL23A, RPL26, RPL3, RPL34, RPL35, RPL36, RPL37A, RPL7, RPL7A, RPL7L1, RPLP0, RPLP1, RPN1, RPP21, RPS11,
RPS13, RPS17, RPS18, RPS2, RPS20, RPS25, RPS26, RPS27, RPS3, RPS3A, RPS4X, RPS5, RPS6, RPS8, RSL24D1, SCNM1, SDHAF3, SET, SF3A3, SLBP, SMG1P5, SMIM30, SMN2, SMS, SNHG1,
SNHG19, SNRNP25, SNRPA, SNRPG, SPAG5, SRP9, SRSF2, STARD7, STXBP5, SUMO2, TENT4A, THOC1, TMEM14C, TMEM69, TMSB10, TMSB4X, TMX2, TPT1, TRIM28, TRIM44, TRMT5, TUBA3C, TUBA3D, TXNDC5, TYMS,
UBA2, UBB, UBC, UBE2E3, UBE2S, UCK2, UQCRH, UXT, WDR12, WDR74, YTHDF2, YWHAG, ZC3H15, ZWINT

Gene list: chlorambucil DB00291 human GSE8832 sample 2691
Study: GSE8832
